Elimusertib hydrochloride_LoVo
Homo sapiens, Harmonizome dataset Tahoe Therapeutics Tahoe 100M Perturbation Atlas

Elimusertib hydrochloride perturbation in LoVo cell line (Tahoe Therapeutics)

Set type: drug perturbation
Association: gene-drug perturbation associations by differential expression of gene following drug perturbation
Measurement: gene expression by RNA-seq

Increased expression (100):
PABPC1, LOC105378220, HNRNPA1, EEF2, PLOD2, PPP1R15A, HSP90B1, EEF1G, GOLGA4, BNIP3L, RPL3, CANX, FTH1, RPS4X, AKAP9, ERO1A, HLA-E, MYH9, P4HB, SRRM2, LOC102724023, DSCAM, P4HA1, LGR4, JMY,
KTN1, TNIP1, ATF4, OPTN, PCBP2, CDPF1, TMF1, RPL7, VEGFA, TXNIP, ARRDC3, PDZD8, ATP1B1, NDRG1, ZBTB10, GFPT1, SRI, SEMA3C, PGK1, RPL4, CEP350, CALR, EFNA1, TBC1D15, RPS18,
EIF2AK2, ZBTB20, GAPDH, MACROD2, KLHL24, MXI1, PHF3, HIVEP2, KDM3A, ABCB1, BRD2, BHLHE40, SORL1, IFIT3, MLEC, CRIM1, SCARB2, ATF3, FBXO32, DDIT4, YME1L1, BBS9, ZNF292, KLF4, HYOU1,
LDHA, SUCO, OS9, UBC, RNF145, RPL14, MEF2C, COPA, TXNRD1, KIZ, UBN2, SRRM1, HNRNPUL2, PCM1, CREBRF, NFKBIZ, SPTBN1, IFIT2, JUN, ADAR, GOLPH3, RPL21, NRXN3, SPTAN1, TENT5A

Decreased expression (100):
- CD55 (CD55 molecule (Cromer blood group))
- THSD4 (thrombospondin type 1 domain containing 4)
- FLNB (filamin B)
- TPT1 (tumor protein, translationally-controlled 1)
- ANXA2 (annexin A2)
- MSI2 (musashi RNA binding protein 2)
- GPRC5A (G protein-coupled receptor class C group 5 member A)
- GMDS (GDP-mannose 4,6-dehydratase)
- ITGA2 (integrin subunit alpha 2)
- PDE4D (phosphodiesterase 4D)
- EPS8 (EGFR pathway substrate 8, signaling adaptor)
- LMO7 (LIM domain 7)
- IL1RAPL1 (interleukin 1 receptor accessory protein like 1)
- IMMP2L (inner mitochondrial membrane peptidase subunit 2)
- PPP3CA (protein phosphatase 3 catalytic subunit alpha)
- ITGA6 (integrin subunit alpha 6)
- VCL (vinculin)
- F3 (coagulation factor III, tissue factor)
- LRRFIP1 (LRR binding FLII interacting protein 1)
- PTPRK (protein tyrosine phosphatase receptor type K)
- AKAP13 (A-kinase anchoring protein 13)
- SLCO1B3-SLCO1B7 (SLCO1B3-SLCO1B7 readthrough)
- ACTG1 (actin gamma 1)
- LAMB3 (laminin subunit beta 3)
- CALB1 (calbindin 1)
- RPL37A (ribosomal protein L37a)
- LAMA4 (laminin subunit alpha 4)
- MPRIP (myosin phosphatase Rho interacting protein)
- SLCO1B3 (solute carrier organic anion transporter family member 1B3)
- EZR (ezrin)
- DENND1A (DENN domain containing 1A)
- MYO1E (myosin IE)
- FRMD5 (FERM domain containing 5)
- FBXO11 (F-box protein 11)
- DSG3 (desmoglein 3)
- SERPINB5 (serpin family B member 5)
- ACTN4 (actinin alpha 4)
- MYO5B (myosin VB)
- HNRNPA2B1 (heterogeneous nuclear ribonucleoprotein A2/B1)
- PSD3 (pleckstrin and Sec7 domain containing 3)
- UBE2H (ubiquitin conjugating enzyme E2 H)
- TAS2R14 (taste 2 receptor member 14)
- AOPEP (aminopeptidase O (putative))
- SERINC5 (serine incorporator 5)
- PDLIM5 (PDZ and LIM domain 5)
- PRSS3 (serine protease 3)
- MCU (mitochondrial calcium uniporter)
- RABGAP1L (RAB GTPase activating protein 1 like)
- RPS24 (ribosomal protein S24)
- RPLP2 (ribosomal protein lateral stalk subunit P2)
- TBC1D8 (TBC1 domain family member 8)
- FOXO1 (forkhead box O1)
- ZSWIM6 (zinc finger SWIM-type containing 6)
- P3H2 (prolyl 3-hydroxylase 2)
- RPS6KA5 (ribosomal protein S6 kinase A5)
- KRT8 (keratin 8)
- UBE2E2 (ubiquitin conjugating enzyme E2 E2)
- FHIT (fragile histidine triad diadenosine triphosphatase)
- NT5C2 (5'-nucleotidase, cytosolic II)
- RPL35A (ribosomal protein L35a)
- PTPRG (protein tyrosine phosphatase receptor type G)
- EGFR (epidermal growth factor receptor)
- RAP1B (RAP1B, member of RAS oncogene family)
- MAML2 (mastermind like transcriptional coactivator 2)
- ZC3HAV1 (zinc finger CCCH-type containing, antiviral 1)
- RBM25 (RNA binding motif protein 25)
- RPS12 (ribosomal protein S12)
- RAD51B (RAD51 paralog B)
- SH3D19 (SH3 domain containing 19)
- PIK3AP1 (phosphoinositide-3-kinase adaptor protein 1)
- RPS25 (ribosomal protein S25)
- TCF12 (transcription factor 12)
- LGR5 (leucine rich repeat containing G protein-coupled receptor 5)
- PITPNC1 (phosphatidylinositol transfer protein cytoplasmic 1)
- DSPP (dentin sialophosphoprotein)
- CTNNA1 (catenin alpha 1)
- INTS6 (integrator complex subunit 6)
- CATSPERB (catsper channel auxiliary subunit beta)
- RREB1 (ras responsive element binding protein 1)
- CTBP2 (C-terminal binding protein 2)
- PALLD (palladin, cytoskeletal associated protein)
- TNFAIP8 (TNF alpha induced protein 8)
- PTPRB (protein tyrosine phosphatase receptor type B)
- COBL (cordon-bleu WH2 repeat protein)
- SPON1 (spondin 1)
- NAB1 (NGFI-A binding protein 1)
- CDC42BPA (CDC42 binding protein kinase alpha)
- RCOR1 (REST corepressor 1)
- SEMA4B (semaphorin 4B)
- NPSR1 (neuropeptide S receptor 1)
- RPL26 (ribosomal protein L26)
- IGF1R (insulin like growth factor 1 receptor)
- JMJD1C (jumonji domain containing 1C)
- PTPRR (protein tyrosine phosphatase receptor type R)
- SLC7A11 (solute carrier family 7 member 11)
- TC2N (tandem C2 domains, nuclear)
- CUX1 (cut like homeobox 1)
- RPL31 (ribosomal protein L31)
- SVIL (supervillin)
- MTAP (methylthioadenosine phosphorylase)
